Organism: Mus musculus (genes given as human orthologs)
Source: ChEA3 benchmark signatures
Content: genes that go up after a single transcription factor is knocked out, knocked down or overexpressed (GEO study)

Genes (207):
DEF6, FCGR3A, GPC4, RPL17, CDKN1A, PSTPIP1, UBA52, RPL23A, SLC18A2, HMGB2, POLR1D, VAMP8, CDK1, RPL11, ASNS, MT1A, SPP1, APRT, IER3, HMGB3, PGAM1, RPS15A, GAS5, ZFPM1, C1QBP,
NPM1, IER2, HEMGN, TRIB3, SLC39A4, NRGN, RPL32, TRIM28, LILRB4, CST7, RCC2, UBALD2, EGLN3, RPS13, NUCLEOLIN, SPNS2, RPS28, PSPH, PRKG1, MTMR9, YBX3, MYL12B, PGK1, JUN, HNRNPF,
NFKB1, NEDD4, NCF1, FBL, PCNA, RPL27, ALOX5, IFITM1, RPL4, HSP90AB1, RPL28, RPL38, LMO2, SORD, RACK1, RPS20, RPL7A, PHGDH, RPL18A, RPS8, RPS9, RPS19, MYLK3, RPN1, PLSCR1,
SQSTM1, RPS10, CD81, RPL5, SNRPB, EIF4A2, RPL15, RAN, NR1I4, TMSB4X, RBPJ, RPL9, PSME1, CYBA, DCTPP1, RAC2, RPL26, MCM7, RPS26, CALM2, NDUFA1, RPL36A, RPL34, ANP32B, RPS4X,
PAICS, CORO2A, DUSP2, EIF3D, SUB1, EIF3F, CSGALNACT2, CCT2, RPL35A, RPL14, GAPDH, RPL36, EEF1B2, CKS1B, RPS14, RPS12, SET, RPS7, RPS23, RPS2, NOP56, RPS17, RPS18, SLC3A2, ABCG2,
MACROH2A1, RPS5, EIF5A, RPS27L, SRSF5, RASGEF1B, SNRPG, APEX1, RPL3, PDCD4, LAT, PERP, PABPC1, RPL8, RPS11, PPIA, SNHG8, SLC25A5, RPS21, TFDP1, CNBP, HSP90AA1, RPL18, TPT1, EEF1G,
CDC34, RAB38, RPL10A, GATA2, ERH, RPS24, FADS2, ITGAL, RPL27A, SUMO2, HSPD1, ZFP36L2, RPL35, RPS27A, CKS2, EEF1A1, PHLDA1, NARS1, RNF130, CMTM7, RPL13, RPLP2, KCTD12, SNHG1, RBBP7,
SLC25A11, ADGRG1, RPL23, RPL22L1, RPL7, EMILIN2, SERINC3, TUBA1B, BBC3, STMN1, PIGQ, EEF1A2, CSF2RB, RGS1, PHLDA3, EEF2, TOMM20, RPLP0, RPL10, IL18RAP, EIF4B, MTHFD2, RPS15, ATF4, IMPDH2,
SARS1, SNRPE, ERO1A, MT2A, SLC7A5, NACA, RPL19

Experiment: GATA1 TRUNCATED EXPRESSION  GATA1DELTANEODELTAHS MUTANT MOUSE GSE2433 CREEDSID GENE 2658 UP
